Organism: Homo sapiens
Source: CM4AI KOLF21J CRISPRi Gene Perturbation Atlas, Harmonizome

Up-regulated genes (309):
ABCA9, ABHD1, ABI3, ACOX2, ADAMTS18, ADIPOR2, ADPRS, AGK, AGR3, AHI1, ALG9, AMDHD1, AMH, ANKRD33, ANKRD63, AP1S1, APOBEC4, APOL3, AQP6, ARHGAP9, ARHGEF19, ARHGEF38, ATG16L1, ATG4B, ATP13A1,
AZU1, BAALC, BEST3, BICDL1, BMP5, BNC1, C11orf87, C11orf91, C17orf114, C1orf74, C1QL2, C8orf48, CAGE1, CAPN9, CASS4, CBLN3, CBR4, CC2D2B, CCDC71, CCDC78, CCL25, CCL27, CCZ1, CD226, CDH2,
CDK2, CDK3, CDK8, CDSN, CEACAM8, CEP135, CHI3L2, CHST15, CIROZ, CLEC7A, CLK2, CLRN1, COX17, CPNE5, CRIP2, CROCC2, CST7, CXorf58, CYP26A1, CYP2W1, CYSRT1, DNAAF19, DNAH10, DORIP1, DPP6,
DRC1, DRC11L, EDEM2, ELAVL4, ELL3, EMP1, EPCIP, EPHA10, ERICH3, ERVV-2, EXOC8, F11, F13A1, F7, FAM120B, FAM186A, FAM43B, FANCI, FBXL22, FCRL3, FGFR2, FGG, FIMP1, FNDC9, FOXE1,
FRMD8, FZD1, FZD9, GAD1, GAD2, GADL1, GBP4, GC, GGN, GGTA1, GHRHR, GK, GMNC, GNGT1, GNGT2, GPR108, GPR142, GPR162, GREP1, GTF3C1, GTPBP10, HBG2, HBM, HCN2, HIGD1C,
HLA-DOB, HMX2, HNRNPH2, HPD, IHO1, IL17REL, IL2RB, IL5, INPP5E, IRF8, ITGB5, KCNJ4, KLF7, KLF9, KRTAP5-11, LCNL1, LECT2, LEP, LGALS4, LHFPL1, LHX2, LMNTD1, LRFN3, LRRC73, LRRC74A,
LRTM3, MAEL, MAG, MARCOL, MB, MEAF6, MED12, MEGF10-DT, MIS18BP1, MMP24OS, MSC, MSMP, MXRA5, MYL12A, NDRG1, NEK2, NETO1, NEU4, NEUROD1, NKX1-2, NOXO1, NPIPB9, NPM2, NTRK2, NUP54,
NWD2, OR56A1, OR9H1, OSTN, OXGR1, P2RX2, PABPC5, PARP10, PCDH8, PCDHA13, PCDHB8, PCED1A, PDZRN3, PMP2, PNLIPRP3, PODNL1, POPDC1, PPP1R14D, PPY, PRDM13, PRDM5, PRH2, PRKAB1, PRXL2C, PTGDR,
RAB40A, RAC2, RAET1E, RAMP3, RASSF7, RAVER1, RBBP8NL, RBP2, RCBTB1, RHBDL2, RHCE, RIN1, RNF169, RTL5, RTN4R, RUNDC1, SBSN, SCN2B, SCRT1, SCUBE2, SEL1L3, SEMA3G, SERPINB6, SERPINB8, SGMS2,
SIDT1, SLC12A5, SLC12A7, SLC16A6, SLC25A45, SLC28A2, SLC2A7, SLC52A3, SLC5A1, SLC5A2, SLC6A17, SLC7A9, SLCO1C1, SMIM17, SMKR1, SOST, SOSTDC1, SP6, SPAM1, SPDYE2B, SPMIP2, SPZ1, SRD5A2, SREK1IP1, SRMS,
STAB2, STX11, SULT1A2, SUMF1, TAF7L, TARS1, TAS2R5, TBC1D28, TEKT5, TEX36, TFAP2C, THEMIS, THG1L, THSD7A, TIGIT, TLR2, TMEM236, TMIGD2, TNFRSF9, TNRC6A, TOMM22, TOR1AIP1, TPBGL, TRIM73, TRPV6,
TTC29, TTLL11, TUFM, TUT4, TWF2, TYR, UBE2U, UCP3, UNC13B, UNC13C, UPK3B, UTS2B, VEGFD, VWA7, WDPCP, WDR64, WDR87, WFDC6, WIPF1, ZBTB45, ZBTB8B, ZC3H11B, ZDHHC5, ZFAND2A, ZGLP1,
ZMYM1, ZNF181, ZNF185, ZNF460, ZNF575, ZNF630, ZNF750, ZNF835, ZNF836

Silenced gene: PPIP5K1
